Organism: Homo sapiens
Source: Enrichr library RNAseq Automatic GEO Signatures Human
Set type: genes differentially expressed between conditions of a GEO RNA-seq study

Up-regulated or higher (250):
RASA2, NR6A1, SLC6A8, ECI1, DCBLD2, ZNF185, CFAP36, MEX3A, PLEKHB2, NFE2L1, VIM, DROSHA, TVP23B, CDC50A, TMX3, TXNIP, RAB13, KIF1C, ZNF337, PPP6R2, ZNF589, BMPR2, ERO1A, ZNF252P, PRMT6,
ZSCAN29, MAN2A1, WBP11, KDM2B, SHLD2, TBC1D10B, PDE8A, STX12, SLC16A9, FGFR2, DENND5A, IGFBP5, BSDC1, ZDHHC16, RABL6, EXOC5, ZBTB7A, CLIP1, BICD2, RIT1, SRD5A3, MAPK6, CCDC137, PLEKHA1, GANAB,
ALCAM, KPNA6, ZW10, CTTN, MYLIP, ERLIN2, PCDH10, RAD23A, NR1H2, WBP4, DHX37, OGFR, SLC16A7, STK25, ADCY9, NFS1, PERP, ITGAV, KLHL15, EIF3F, MAN2B1, C2CD5, NOLC1, INSIG1, SOX12,
UBE3A, LPCAT1, SIPA1L1, PIK3R3, SUMF2, ZSWIM9, TCF3, PLA2G12A, ZBTB5, ISG20L2, BTG2, RBL1, BCL7B, ZNF317, DNAJC3, FNIP2, TEX2, CARNMT1, TENT4A, GPAA1, GUCY1A1, PHACTR2, PHF3, CYB5R5, ZBTB47,
ZNF204P, TSC22D1, CLOCK, CALR, GFPT1, EFCAB14, ATXN1L, TMEM25, B4GALT1, HDAC1, PWWP2A, SLC30A1, ZNF271P, FYCO1, FARP2, TRAF3, SGMS2, GNPDA1, G3BP2, AMOTL1, CDK14, ISCA1, ZNF618, RBL2, DNAAF2,
ZNF33A, TRPS1, STAG1, SLC9A6, ME1, GALNT11, TOMM22, CERCAM, SRPRA, MIMS2, CAMLG, PRKAA2, ENSA, TUB, PARM1, FDXACB1, C9orf78, SH2B1, NHLRC3, UBP1, PITX1, SIPA1L2, PDSS2, GOLGA4, SDC1,
MOCOS, TPM4, HTATIP2, ARHGAP21, JMY, DPY19L1, PRDX4, TTPAL, GOLGA2, RPUSD1, SH3D19, PCDH9, SSH1, RRBP1, KDM2A, TLCD1, FOXP4, GTF2H1, ADSS2, ZNF367, AGRN, CRELD2, GLE1, SRSF8, IKBIP,
CREB3L2, ADAM15, AUP1, P4HB, TBC1D9, HABP4, SLC39A7, PRNP, MYB, VOPP1, UBE2Q2, FGFR3, CSPG5, ADCY3, CAV1, PDXP, PCNX3, POLR2D, ZBTB4, PRRG4, ZCCHC3, MIDN, SYNJ2BP, DNAJB9, TOPORS,
TAX1BP1, MTA1, ZFYVE21, CD164, LYPD6, SLC33A1, CREBL2, ATF6B, PFKL, NUDCD3, POFUT1, SAMD4A, THUMPD1, SULF1, HSDL2, CHMP3, PLCXD1, EEIG2, FAM32A, ZNF629, PPP1R3B, DCAF6, RNF149, OTUD3, MAP3K2,
NACC1, NUDT15, ZNF182, ACO2, BACC1, COL3A1, EMB, COL4A1, CEMIP2, FNBP1L, MKNK2, OSBPL5, SHTN1, EMC6, NDUFS2, PKD2, LDLR, ZNF664, MRPS25, SETD7, SH3PXD2A, FAM3C, SLC7A2, PCMTD1, PTPRD

Down-regulated or lower (250):
PPP2R1B WARS2 TAF9B HEG1 TMTC3 CBLL1 MAP2K1 MSI1 PBK UHMK1 LSM12 ZBTB18 IST1 ATG4D PKN3 TBCB CERK RAB11FIP4 ZBTB9 ADD2 ZNF146 GLI2 YWHAE PFDN1 STMN3
PTPRU FLT4 CTCF KMT5A NUP153 USF1 CCNG2 SLC26A2 BEX1 AKR1B1 SHCBP1 PRKX IMPA1 SUN1 PHTF2 SLC35F1 HOXA5 HMOX1 MYRF CIZ1 UBE2R2 KLHL23 HOXA7 SF3B1 LPGAT1
DACH1 GLT8D1 ADAP1 ARF3 DHX15 ZNF22 C5orf63 CCND3 ABHD2 ZBTB39 RP5-862P8.2 EXT2 RFC5 SLC11A2 CKMT1A SCARF2 MCL1 PSMD10 DBNDD1 RP3-403A15.5 MPDU1 CKMT1B PABIR2 ACSL4 GCLM
RNF141 GDF7 SCARB1 SON ZNF24 DHX30 FNTB CHORDC1 MRPL40 CCNJ HOXB2 TPPP3 RBM39 TOLLIP FBXW11 RHBDD2 ARHGAP12 RTCB MAD2L2 EXOC8 NCEH1 RC3H2 DCAF12 SLC25A22 ATP6V1B2
TUBA1B COASY VDAC1 SPR ATP6V0E2 NLRX1 STAU1 PYGL RAVER1 RABEP1 TPI1 URI1 HIPK3 FUS FYTTD1 HOXA11 RRM2B HS1BP3 RAB14 APH1A CAB39 MAGED1 PLAT ANP32E MET
GOT2 SPAG7 RTF2 NMB ARF1 CAPN2 ZNF777 PDIA4 SECISBP2L H1-10 SGPP1 CBFB MTPN CSDE1 LIG3 CIAO2B FIG4 AGAP2 PPP2R1A TMPO ANKRD28 DCP1A OAF EEF1A2 FBXO28
EIF4G2 RAB11FIP1 TMEM109 VAMP3 NUP62CL SYP PODXL B4GALT6 SNRPB ADGRB2 MRPS2 TMCC2 CCDC28A FZD6 RAB23 CDCA8 SPRED1 GOLGA7 ALG13 MMGT1 MAPK1 TK1 TUBB2A EFHD1 TTC19
TSPAN6 HOXA10 ZBTB34 PTBP2 TSPYL1 SMNDC1 TRIM71 NAA40 LEPROTL1 OCRL LARP4B PPP6C NOAZFP SNW1 NUB1 SLC23A2 YWHAZ RNPEPL1 MTCL3 DEF8 DENND4B PGGT1B NUP210 TMEM9B NKD2
PPP1R14C KIFAP3 MTMR1 HMGN1 PPP3CA TP53I11 KCNC1 BIRC2 SOD2 ARL15 MAPK8IP2 GMFB SPIN4 SRRM1 QSER1 NDEL1 TRIO HOXA9 ANKFY1 TNPO1 RAB21 ZNHIT6 NKIRAS2 PIGF RNF187
NEK4 COX4I1 KIF3A NDUFAF3 WDFY1 GNPNAT1 KIF22 CDC14B EMC10 CRIM1 WSB2 ABHD17C ATP11A ARL6IP6 SCAF11 PRXL2B CNTNAP2 RCAN1 AP3S2 PHKB MAP1LC3B SCO1 ANKRD40 DNAAF5 USP54

Set: Shscr Hsf1 Shhsf1 Shctcf GSE155541 1
Study: GSE155541
